Gene set: CPC008 PC3 24H-geldanamycin-10.0
Species: Homo sapiens
Database: Enrichr library LINCS L1000 Chem Pert
Set type: genes differentially expressed after treatment with a drug or compound
Resource: https://clue.io/

Up-regulated or higher (85):
ABCE1, ABHD2, ACAN, ACAP1, ADAMTSL3, ADD3, ADH5, AK2, AMOT, ASIC2, ATP5F1D, BSPRY, C5, CAPN10, CCHCR1, CDC14A, CDV3, CENPC, CLN5, COPS7A, COPS8, CORO1A, CRISP1, CRYZ, CUL9,
CXCL13, CYP46A1, CYP51A1, DAG1, DDAH2, DDT, DICER1, DMTF1, DNAJC24, DNAJC6, DSG2, DVL1, EML3, EP400, ERC2, EYA2, FEZ2, FNBP1, FSCN1, GAPDH, GYG2, HSPH1, IGHM, IL17RC, INVS,
JPT2, MAP2K5, MELK, NAXD, NREP, PDE4DIP, PGRMC1, PHGDH, PKLR, PLXNA1, PPIL2, PPP6C, PROM1, PSME2, PTCD1, PTGDR, RFPL2, RFX1, RGS5, RIMS2, RITA1, RNF34, RPL18, SIKE1, SLC22A1,
SLC29A1, SLC3A2, SOD2, SPPL2B, SSTR3, STIMATE, TADA3, VAV3, YJU2, ZNF586

Down-regulated or lower (56):
- ACOX1 (acyl-CoA oxidase 1)
- ADAMTS8 (ADAM metallopeptidase with thrombospondin type 1 motif 8)
- ADCK2 (aarF domain containing kinase 2)
- ADGRE3 (adhesion G protein-coupled receptor E3)
- ALDH6A1 (aldehyde dehydrogenase 6 family member A1)
- ARHGAP32 (Rho GTPase activating protein 32)
- ARIH1 (ariadne RBR E3 ubiquitin protein ligase 1)
- ART3 (ADP-ribosyltransferase 3 (inactive))
- ASS1 (argininosuccinate synthase 1)
- ASTN1 (astrotactin 1)
- ATF1 (activating transcription factor 1)
- ATP6V1D (ATPase H+ transporting V1 subunit D)
- ATRX (ATRX chromatin remodeler)
- BAHCC1 (BAH domain and coiled-coil containing 1)
- BICD1 (BICD cargo adaptor 1)
- BMP15 (bone morphogenetic protein 15)
- BMP3 (bone morphogenetic protein 3)
- BNC2 (basonuclin zinc finger protein 2)
- CARMIL1 (capping protein regulator and myosin 1 linker 1)
- CASK (calcium/calmodulin dependent serine protein kinase)
- CEP85 (centrosomal protein 85)
- CNOT4 (CCR4-NOT transcription complex subunit 4)
- CYP51A1 (cytochrome P450 family 51 subfamily A member 1)
- DR1 (down-regulator of transcription 1)
- EMC7 (ER membrane protein complex subunit 7)
- EPB41L2 (erythrocyte membrane protein band 4.1 like 2)
- ERG28 (ergosterol biosynthesis 28 homolog)
- FAM149B1 (family with sequence similarity 149 member B1)
- GADD45B (growth arrest and DNA damage inducible beta)
- GINS3 (GINS complex subunit 3)
- GLUL (glutamate-ammonia ligase)
- GNAT1 (G protein subunit alpha transducin 1)
- GPRASP3 (G protein-coupled receptor associated sorting protein family member 3)
- H2AC6 (H2A clustered histone 6)
- H2BC8 (H2B clustered histone 8)
- HNRNPH3 (heterogeneous nuclear ribonucleoprotein H3)
- IKBKE (inhibitor of nuclear factor kappa B kinase subunit epsilon)
- ITFG2 (integrin alpha FG-GAP repeat containing 2)
- KAZN (kazrin, periplakin interacting protein)
- KIAA0753 (KIAA0753)
- KLC2 (kinesin light chain 2)
- LDHC (lactate dehydrogenase C)
- MISP (mitotic spindle positioning)
- MTCL1 (microtubule crosslinking factor 1)
- NR1H2 (nuclear receptor subfamily 1 group H member 2)
- NRF1 (nuclear respiratory factor 1)
- NRG1 (neuregulin 1)
- NUBP2 (NUBP iron-sulfur cluster assembly factor 2, cytosolic)
- PROS1 (protein S)
- PSMG1 (proteasome assembly chaperone 1)
- RAB27A (RAB27A, member RAS oncogene family)
- RAB3GAP2 (RAB3 GTPase activating non-catalytic protein subunit 2)
- TGFBR2 (transforming growth factor beta receptor 2)
- TPI1 (triosephosphate isomerase 1)
- TRAM2 (translocation associated membrane protein 2)
- USP22 (ubiquitin specific peptidase 22)
